BRD-K67742177_(4-(2,5-di(furan-2-yl)pyrazolo[1,5-a]pyrimidin-7-yl)piperazin-1-yl)(furan-3-yl)methanone KUC106884N_MCF7_6.0_h_10.0_um
Homo sapiens, Harmonizome dataset LINCS L1000 CMAP Signatures of Differentially Expressed Genes for Small Molecules

Set type: small molecule perturbation
Association: gene-small molecule associations by differential expression of gene following small molecule perturbation
Measurement: gene expression by L1000 assay

Increased expression (28):
SRPX TOX3 PLPP3 TFAP2B KRT15 ID4 COL1A2 TGFBR2 CD24 SERPINE2 NEFH SORL1 ARG2 FHL1 IKZF1 INSIG1 HMGCS2 NEAT1 ADAMTS1 IGFBP7 GBP2 SLIT2 TF CHI3L1 IL7R
DDIT4 AHR ATP6V1D

Decreased expression (33):
MCUR1, EVL, AQP3, CRABP2, LMO2, RGS4, FABP4, PRKCD, CDKN1B, RBP1, OAS3, ISG15, HPGD, FKBP1B, POLG2, DLK1, PUF60, ASPN, COL5A2, HOXC6, ISLR, FASTKD5, MMP11, COL10A1, LAMP5,
LAMC2, ABHD2, GPI, CRIP1, KRT7, COL1A1, METRN, CD83
